Gene set: Liver RNA M14 Module (Cyan) PMID26900923
Species: Homo sapiens
Database: Enrichr library HDSigDB Human 2021
Study: PMID:26900923
Set type: gene signatures collected for Huntington's disease research
Resource: https://www.hdinhd.org/

Genes (979):
YWHAH, SMARCC1, PDE4DIP, DDX21, CCDC134, PPM1G, ANKRD17, PRKAA1, SLC35C1, TMED8, BAZ1B, TNPO3, WWC1, NAA16, MLX, NOP14, USP31, USP24, IDH3A, G3BP1, RHOT1, CLCN3, EIF2B1, ST3GAL4, TLE4,
SENP5, PPP1R2P1, TENT4A, PDXP, R3HDM1, DCUN1D2, RABGEF1, PRPS1, RPRD1A, ZNF664, NAPB, SLX4, DMXL1, ATP6AP1, BRPF1, IRGQ, NOP2, BYSL, SECISBP2L, SRM, CGNL1, MAN1A2, TCEA1, MLST8, PPP4R2,
HOOK1, USP37, USP10, APEX2, RIOK3, ABCF2, NPLOC4, UBE2O, TTC17, NMD3, ANKRD13A, PRPF40A, FBXW11, RBM4, SSH2, EIF4G1, EIF1AD, TSR1, SLC38A12, PAFAH1B2, PTDSS1, USP36, SENP3, KYAT3, CAMSAP2,
HECTD1, RCC1, AFG2B, POM121, MRTFB, RPRD1B, PRSS53, CMTM4, GLYCTK, INO80E, WASF1, GEMIN4, MTF1, CDC27, GOLGA3, RBM10, RBSN, EXOC8, RNF20, NSD3, DNASE1, GTF2E1, DDX6, CDC42SE1, RPP14,
PIKFYVE, ZNF638, GCK, WDR82, WNK1, RRP8, DNAAF9, SLC39A6, KANSL1, RUNDC1, ATRN, UBLCP1, TECPR2, EML4, ATXN7, ATP2C1, CDK7, DNAJB1, LSG1, NIP7, PPFIA1, LYST, SMG5, DHX38, TULP4,
MEAF6, PAPOLA, MTTP, LRRC14, PHF5A, UAP1, NFXL1, DNAJC25, ENTR1, GALNT1, BANP, CEP97, ACTR1B, OGDHL, L3MBTL2, CREB1, DHX8, GIGYF2, UFSP1, CFAP184, TTI2, DDX20, RAB6C, HELLS, CLEC16A,
IPO7, PCSK7, ERC1, TGFBR1, ABCF1, P4HA1, BMP1, TARBP1, CAND1, HERC1, RIC8B, TAF4B, SNX27, SENP2, SMN2, TLE1, THOC2, TOR1B, NOP56, MFHAS1, PHF20L1, RAPH1, ZNF12, UPF1, VMP1,
DST, CRK, PXK, TOPBP1, MARK3, ATF6, USP47, TOX4, NOL9, RAPGEF1, PREP, CCDC127, COG3, KIF26B, NKRF, TIMM29, ATP2A2, ZNF800, EOGT, SLC10A3, USP19, SLTM, SLC35E3, SLC35A4, PUS7,
GON4L, MAT2A, MPHOSPH8, CEP350, SMN1, TEDC2, SYVN1, MAVS, DDX42, CTDP1, STXBP5, SURF6, ZNF566, GNB1, GCC1, REXO4, CTPS1, PDHX, LRRC73, OTUD7B, FAM220BP, MYO19, ETFBKMT, NSD1, KPNA6,
DCUN1D3, KLHL25, KPNA2, TXNDC11, VCF1, KHDC4, JAGN1, ADPGK, SEC23IP, ZDHHC16, SMARCA5, NCDN, DDX19A, ZSWIM5, CKS1B, EHMT1, DUSP3, WDR77, TRAK2, NIFK, UBR5, SPAG1, IFT54, CACUL1, CPSF6,
ZNF180, NABP1, TRMT44, MAK16, BICD2, CLASP1, YAP1, NAA11, MRTFA, UBL4A, NOA1, DDIT3, NSUN5P2, STX16, ZBTB8A, ABCA1, CDCA7, NEURL4, DDX19B, RANGAP1, XPOT, UTP25, TMX1, POM121B, TFDP3,
AKIRIN1, BAG5, VPS4A, REEP3, GAK, POLR1A, PHRF1, PRDM15, NOC3L, ZBTB41, ZNF605, ANKRD13C, SLC12A2, JMJD6, SNAPC1, ST7L, UBE3A, SFI1, USP34, GAPVD1, ZNF106, RBM26, AEN, LIN52, BTAF1,
FTSJ3, DNAJA1, MRS2, ADAM9, TSKU, LYSMD3, ZNF248, NUP35, GOLGA5, CELF1, URB2, PDLIM5, GPAT4, UBR4, CGGBP1, PIK3R1, SLC30A7, TAF3, ZNF236, YTHDF3, ELOA, ZNF324, POMT2, ALG11, HNRNPUL2,
IK, EXOG, ARMC1, NOL11, TUBGCP6, RPL7L1, CNTF, SH3BP5L, EXTL3, SLAIN2, CEP76, RHBDL1, PHOSPHO2, PIGA, RPS6KB1, PSME4, ULK2, ZC3H7A, DPP8, YRDC, MTREX, TRAPPC14, CTIF, AP1G1, SLC71A1,
PHF8, RBM6, GOLGA4, DDX41, MTMR10, TSLIG3A, ICMT, PITPNA, KDM5C, SLC30A5, FBXL19, RALBP1, RWDD4, ATP13A3, GRINA, NCBP1, ANKRD52, TAGLN3, EXOC5, SLC16A13, BHLHA15, MED18, HS3ST3A1, AKT1, MPHOSPH10,
PALLD, SCYL2, PLEKHA8P1, TAF2, POLR3E, RBM27, CLDND1, PPP2R5E, CRNKL1, TTL, CAMSAP1, RAB5IF, CXXC1, MAPK14, CHORDC1, SMG7, DCAF5, TPP2, PAF1, DDX50, MED22, SLC39A2, HSPA1B, SEC16A, ZBTB6,
TUT1, PLEKHA1, LTO1, CHERP, KTI12, ANKRD26, NSD2, NFIC, GET1, EYA3, HNF4A, EAF1, EIF2AK3, MAP3K7, DACT1, CDC5L, USP39, CCNYL3, GRK4, CDK11A, TTLL4, ZNF25, BAG3, GOLGA1, VKORC1L1,
TRAPPC10, MICAL3, MRM3, ZNF398, USPL1, CTCF, RRS1, CBFB, NOB1, RAD51C, THEM4, ULK1, BAIAP2, ALS2, PPAN-P2RY11, BECN1, ETNK1, ORC2, ERO1A, ALG2, GDA, CLP1, NOP58, ZNF280B, ALKBH5,
LMNB2, USP42, FIP1L1, ING3, HEATR6, BRIX1, SAFB, NSRP1, UBAC1, EDEM3, CCAR1, EIF4G2, DHX30, KAT14, ATP2B1, HMGXB3, VPS37A, SHLD2, RBBP8, SMG8, OTUD3, ALG12, CAB39, SHB, VPS37C,
ITFG1, CDC73, AGGF1, PICALM, SEC14L1, CCDC86, DOCK5, STX5, FAM222B, AKAP13, MAN1B1, TGS1, DCAF1, FASTKD5, LINS1, NUP98, TTC7B, ARF6, ATAD2, NCOR2, ENTPD7, ERCC8, ARL1, NADK, CHCHD4,
LRRC8A, TXLNA, NOL8, PTCD2, KDM5D, GUSB, IPPK, LUC7L, RNF215, WDR7, SAR1A, LARP4B, SPTY2D1, USP46, SERPINE2, LRRC47, EXOSC1, GNAI3, OGDH, ZC3H13, CPED1, GTF3C1, LATS2, RTF1, LDAH,
PPP2R5B, CCDC137, ANKRD9, RSPRY1, SUPV3L1, TBL2, BAZ1A, ZZEF1, MPHOSPH9, B4GALT5, PPP4R1, ABCF2-H2BK1, TFDP1, PPP1R2, ZNF410, SNX11, GOLPH3, HIRA, ZNF142, PELO, OPA3, DDX24, AIMP2, SLC25A19, RBM14,
PRDM2, TRMT2A, MFSD11, TADA2B, MOSMO, FBXO42, CDC37L1, TMEM200B, SYNJ1, PRKAR2A, TATDN2, RAB35, TRMT10C, C2CD2L, PLIN5, HTT, GOLT1B, FNDC3A, NECAP1, CHD7, GPKOW, PRPF3, FICD, FARSA, NOMO2,
RBM15B, NDUFAF4, WDR74, UBP1, RBM14-RBM4, NF2, WDR75, MDN1, WDR37, RAD54L2, RDH13, DICER1, NUS1, INTS8, NUP58, CCNF, MAP3K2, ITGA10, VASN, TRIM39, BAP1, ABCF3, IRAK1, SLC30A9, STIM2,
PPAN, GNA11, ATAD2B, VCL, WDR3, SDAD1, CDK11B, COA5, CDC42BPB, RAB6D, CCNYL2, ZHX2, AAK1, FLNB, PDE8A, DNTTIP2, MYCBP2, CCP110, CHD9, PTPN11, KBTBD4, PRMT5, DDB1, CASKIN2, PAK2,
CSE1L, HES6, SNIP1, TBC1D2B, PDGFRL, CXCL12, GTF2F1, NDRG3, HIP1R, RAD17, THAP12, PWWP2B, FEM1A, WDR43, PPP1R2B, GALR2, RBM19, SF3B4, P4HA2, YKT6, AGTPBP1, DDX46, KIAA0232, ZNF148, KIFBP,
TNS1, HSPA8, TAOK2, POM121C, AGPS, ZDHHC5, PKP4, CPSF2, UBE2J1, BCL2L13, YTHDC2, IPO13, CCNYL1, ATP13A1, ZSWIM1, PPRC1, SF3A1, TXNL4A, MAGI3, KIAA1191, CFLAR, RNF168, WNT2B, ANKIB1, HIRIP3,
GOLPH3L, BLZF1, TOP1, PRKRIP1, NEK9, DUSP11, TSTD2, PPP6C, NGDN, AGPAT1, TM9SF3, ANAPC1, HUWE1, ATP9B, ZSCAN22, MPP4, SLC39A10, TRMT61A, UBFD1, USP15, NKTR, TUBGCP4, INHBC, FRRS1, ADGRA3,
PARG, PINX1, RANBP2, EIF2B4, OGFOD1, TERF2IP, MIS12, PGAM5, CEBPZ, PDZD4, ST13P4, KPNA1, PPP1R3B, GSK3B, CCDC157, FOXK2, TWF1, DHX15, EIF4E2, EMSY, UBE2F, N4BP1, CSTF3, PDZD8, DHX9,
RCOR1, STRN3, ATP1A1, UBN2, MAPRE1, HEATR3, HEATR5A, SWT1, CREB3L2, PPP1R15B, CLIP1, ARHGAP35, PHTF2, SESN2, SFPQ, RABL6, GRWD1, METAP1, DHX33, NRBF2, DDX51, OSBPL8, SETD4, DNAJA4, URGCP,
TRIM65, EDRF1, KBTBD8, SBF1, E2F3, ST13P5, TIGAR, RAP2A, BDP1, FBXO33, USP16, LARP4, TCERG1, TTPAL, GMPS, ABCB10, LRRC28, LIME1, ITPR1, ETF1, TMEM64, NEMF, PDE12, NOLC1, PWP2,
HS3ST3B1, ZNF324B, NRDC, CAPZA1, DOC2GP, NSUN5, SIRAL1, TMEM248, CYS1, SEC31A, SCAF8, TIMM10, ATP6V0A2, NACC1, SF3A3, CTU1, SIDT2, RALGAPB, RNF185, UTP4, MAX, PGS1, WDR12, CSNK1D, HSPA1A,
AFG2A, ZNF790, ARFIP2, DPH2, POLR1B, UTP20, DIS3, ST13, ASTE1, LMAN2L, SLC4A1AP, DGKD, HEATR1, DESI1, HNRNPH1, CRY1, PDCD11, SENP1, DNAJC18, DYNC1H1, ACBD3, ZW10, GPD2, ILRUN, XPNPEP3,
E2F4, TP53RK, ZMAT3, SRSF7, GTF2F2, BET1L, EP400, MGAT2, NPRL3, SLC35A3, ZMYND19, FLRT1, ZNF592, HEATR5B, TTI1, FBXO45, KLHDC10, LRPPRC, ADAT1, ACTR1A, NBEAL2, NVL, MAP2K1, DVL3, USP38,
ZNF623, CHD3, ZGPAT, HCCS, ZNF420, SUCO, KBTBD7, DMD, TMEM79, CSPP1, UBA6, UBAP2, ZBTB40, GTPBP4, XPR1, CCDC117, PPME1, CNOT4, TRMT1L, GTF2E2, FAM53A, USP1, OTUD6B, UBQLN4, ESF1,
YTHDF1, MED20, SLMAP, PLEKHA8, DNAJB9, BMS1, TGFBRAP1, YAE1, SS18, ANKS3, ARHGEF3, HACD3, SCARB2, PAPOLG, DDX27, HGH1, MORC2, THUMPD3, METRNL, HSPH1, PCID2, DDHD2, CRYBG3, MARS2, DNAJC5,
NIPA2, INTS5, ADAM17, DNAJC25-GNG10, USP7, NFATC2IP, NOMO1, CDC42EP4, FAM220A, PPP2R2A, KRIT1, DDX55, PRELID3B, DCPH1, TIGD5, PI4K2B, TOGARAM1, DNAAF10, KIAA0319L, COG8, THAP1, PBX3, DDA1, DNAJC11, BTBD10,
TMCC1, FEM1B, ERC2, ZDHHC7, ATG16L1, MLLT1, NUP155, SRPK1, RRP12, EPB41, MTMR12, NOL10, NUP188, B4GALT7, LMTK2, UBXN2A, NCK1, PWP1, ZNF830, PCP4L1, PAWR, ABHD13, ERN1, POLR2B, LIG4,
URB1, DDX31, NOMO3, DCAF10, PPIL4, PURA, EIF4ENIF1, YY1AP1, POLR1G, FBXO34, XPO5, MIEF1, MGLL, KIF5B, MAN2A1, MCM3AP, HERC2, BRWD1, SLC5A3, YWHAG, TMEM43, TMEM39A, PRPF4, COX10, PRP4K,
RAB6A, MEN1, DOT1L, KPNA4
